Organism: Rattus norvegicus
Source: Enrichr library DrugMatrix
Set type: genes differentially expressed in rat or human cells and tissues after a compound
Resource: https://ntp.niehs.nih.gov/drugmatrix/

Up-regulated or higher (334):
A2m, Acaa1b, Acaa2, Acat1, Acox2, Acsl4, Adi1, Adprs, Aif1, Aifm1, Ak3, Akr1d1, Alb, Aldh6a1, Anapc11, Anapc5, Ang, Apcs, Apoa1, Apoa2, Apoc1, Araf, Asgr1, Asgr2, Asns,
Atp5f1d, Atp5mc1, Atp5mc2, Atp5mc3, Atp5pb, Azgp1, Baat, Bri3, Bsg, Bzw1, C4bpa, C4bpb, C5h1orf210, C5h1orf50, C9, Ca3, Ca8, Cars1, Ccl6, Ccs, Cd302, Cd74, Cdc42, Cdc50a, Cdh1,
Cdo1, Cela1, Churc1, Cideb, Cisd1, Cks1b, Cldn3, Clu, Cmpk1, Coa4, Col18a1, Commd5, Cope, Cops9, Copz1, Cox14, Cox7a2l, Cpb2, Cpn1, Csad, Cstb, Cth, Ctsc, Ctsh, Cuta,
Cxxc5, Cyb5a, Cyp17a1, Cyp2e1, Ddc, Decr1, Dennd5a, Dgat2, Dhrs1, Dhtkd1, Dio1, Dnajb9, Dpys, Dram2, Dus1l, Echs1, Eef1b2, Ei24, Eif2s1, Eif2s2, Eif4a1, Eif4ebp1, Emc3, Enpp2, Ephx1,
Etf1, F5, Fabp7, Farsb, Fetub, Fgb, Fkbp11, Fkbp1a, Fmo1, Fmo3, Fndc3b, Furin, Gabarap, Gamt, Gc, Gchfr, Gdi2, Gemin6, Gjb1, Gk, Glyatl2, Gne, Gnpnat1, Grhpr, Gspt1,
Gstm1, Gsta3, Gtf2h5, Guk1, Hacl1, Hadhb, Hao2, Herpud1, Higd2a, Hmgn1, Hnrnpk, Hoga1, Hpn, Hprt1, Hsbp1, Hsd17b2, HSD3B, Hspa8, Igfbp2, Immt, Imp3, Itih3, Itih4, Jade1, Kdelr1, Klkb1,
Lamp2, Lamtor2, Lcat, Lgals8, Lias, LOC366772, LOC498277, LOC679725, Macrod1, Manf, Masp2, Mat1a, Mbl1, Mgat2, Micos10, Mif, Mpc1, Mrfap1, Mrpl41, Mrpl43, Mrpl53, Mrps12, Mrps16, Mrps18b, Mst1,
Myadm, Ndufa5, Ndufb11, Ndufb7, Ndufb8, Ndufs7, Nedd4, Ninj1, Nipsnap1, Nipsnap3a, Nit1, Nit2, Nme3, Nnt, Nob1, Npm1, Nrbp2, Nudt16l1, Nudt21, Nupr1, Osgin1, Otc, Oxa1l, P4hb, Pabir1,
Pacc1, Pah, Pbld1, Pdia5, Pfdn1, Pfkfb1, Pgcka1, Pgrmc1, Pigr, Pigu, Plau, Plbd2, Plg, Pnrc2, Pold4, Pole4, Polr2i, Pon1, Pop5, Ppm1a, Ppp1ca, Ppp2r1b, Prdx4, Prkd3, Proc,
Psma6, Psph, Ptgr1, Rab29, Rad23b, Rarres2, Rbis, Retsat, RGD1561181, RGD1565889, Rida, Rnase4, Rnd2, Rnf128, Rnf181, Rnf5, Rnls, Rpl10, Rpl10a, Rpl12, Rpl18, Rpl39, Rps10, Rps11, Rps15,
Rps17, Rps19, Rps20, Rps3a, Rpsa, Rraga, Rrbp1, RT1-Da, S100b, Sar1b, Sars1, Sccpdh, Scp2, Sdf2l1, Sdf4, Sec11a, Sec11c, Sec22b, Sec23b, Selenbp1, Selenof, Selenop, Serp1, Serpina3c, Serpina3n,
Serpind1, Sert1, Slc10a1, Slc27a2, Slc2a2, Slc37a4, Slc3a2, Slc40a1, Slc66a2, Slc6a13, Snapin, Snw1, Sparc, Spp2, Srm, Ssna1, Ssr2, St3gal6, Stag1, Stap2, Stard10, Stmp1, Stt3b, SULT1C1, Taldo1,
Tarbp2, Tars1, Tbca, Timm13, Timm17b, Tmbim6, Tmed2, Tmem176a, Tmem205, Tmem223, Tmem9b, Tpt1, Tram1, Trappc1, Trim28, Trir, Ube2f, Ubl4a, Ubqln1, Ubr7, Ufsp2, Urah, Use1, Usp5, Utp3,
Vdac3, Vps29, Vtn, Wbp2, Wfdc2, Yipf1, Ypel3, Zfp598

Down-regulated or lower (266):
Aadac, Aadat, Abcb11, Abcc6, Abi1, Acadl, Acads, Acadvl, Acly, Acp2, Acss2, Acta2, Acy1, Adh1c, Adora3, Adra1b, Adra2b, Adtrp, Agpat2, Ahcy, Akr1c14, Akr7a3, Alad, Alas2, Aldh3a2,
Ankrd13c, Anxa1, Apoa5, Arap1, Asic3, Aspg, Tat, Atf3, Atp5f1a, Atp5po, Atp6v0b, Babam2, Bach1, Banf1, Bckdhb, Bkgd, Btg2, C3, Carhsp1, Cavin3, Cbs, Cd14, Cd36, Cib2, Cisd3,
Clpx, Cmbl, Comt, Cox5a, Cp, Cpa1, Cpq, Cpt1a, Creg1, Crem, Csrp1, Cxcl1, Cxcl12, Cyp1a2, Cyp2c11, Cyp2c22, Cyp2c6, Cyp2f4, Cyp3a18, Cyp51, Cyp7a1, Dapk1, Depp1, Dnajc15, Uox,
Dnpep, Dpyd, Dusp2, Dynlt3, Echdc2, Eci3, Emc10, Enpep, Ephx2, Esd, Etfb, Faap24, Fabp1, Fads1, Fasn, Fbp1, Fbxw5, Fdft1, Fmo5, Ftcd, Fth1, G6pc1, Gadd45a, Gbe1, Gck,
Gda, Ghdc, Ghr, Glod5, Gnb1, Gnmt, Got2, Gsta2, Gstt3, Hacd2, Hadh, Havcr1, Helz2, Hmga2, Hmgb1, Hmgcr, Hnrnpm, Hp, Hsd17b10, Hsd17b6, Hspa5, Hspe1, Idi1, Ier2, Ifrd1,
Igfbp3, Insig2, Isca2, Katnbl1, Kcna2, Kdelr2, Pnp, Lamp1, Laptm4b, Ldha, Ldhal1, LOC100125365, LOC120101643, LOC302085, Lypla1, Maob, Map2k5, Mdh2, Me1, Mrps5, Msmo1, Mtarc1, Mtarc2, Mvd, Mxd4,
Myd88, Napa, Ndufv2, Nedd8, Nherf1, Nlgn2, Nptxr, Nr1h3, Nr1h4, Nrep, Nsdhl, Nudt7, Orm1, Os9, Osbpl9, Pacsin2, Papss2, Pck1, Pdia3, Pecr, Pemt, Pgam1, Pgap6, Pgk1, Pgrmc2,
Phb2, Phlda3, Plaat3, Plk2, Plpp3, Pmvk, Pnrc1, Ppa1, Prdx2, Prg2, Prlr, Prodh1, Prodh2, Prph, Psma5, Psmb3, Psmb4, Psmc2, Psmc4, Psmd2, Psme1, Psmg1, Pts, Pttg1ip, Pxmp2,
Rab38, Rbm8a, Rbp1, Rdh16, RGD1309362, RGD1564906, RGD1565157, Rnf8, Rpl32, Rpl35a, Rpl6, Rps8, Rrp7a, S100a9, Samm50, Scarb1, Sds, Sephs2, Serf2, Serpina10, Serpini2, Shmt2, Slc22a18, Slc22a7, Slc25a25,
Slpi, Sptbn1, Sqor, Srd5a1, Srsf5, Stac3, Sult1a1, Sult1e1, Sult2a1, Swi5, Tent2, Tfrc, Timm8a1, Tln2, Tmcc2, Tmed9, Tmem14c, Tmem150a, Tmem97, Tprg1l, Tpsb2, Trnt1, Tsku, Tspan31, Tst,
Ttc13, Tubb4b, Ugdh, Ugp2, UGT1A6, Upb1, Uqcrh, Urod, Vdac2, Vps51, Xpo7, Ybx3, Ywhah, Zfp36, Zfp36l1, Znrf1

Set: Sparfloxacin-450 mg/kg in Corn Oil-Rat-Liver-5d
